Organism: Homo sapiens
Source: Harmonizome dataset LINCS L1000 CMAP Signatures of Differentially Expressed Genes for Small Molecules
Set type: small molecule perturbation
Association: gene-small molecule associations by differential expression of gene following small molecule perturbation
Measurement: gene expression by L1000 assay

Increased expression (69):
- ME1 (malic enzyme 1)
- RAP1GAP (RAP1 GTPase activating protein)
- ATF3 (activating transcription factor 3)
- CFD (complement factor D)
- GDF15 (growth differentiation factor 15)
- SHMT2 (serine hydroxymethyltransferase 2)
- HMOX1 (heme oxygenase 1)
- DDIT3 (DNA damage inducible transcript 3)
- AKR1C2 (aldo-keto reductase family 1 member C2)
- SARS1 (seryl-tRNA synthetase 1)
- ABCB6 (ATP binding cassette subfamily B member 6 (LAN blood group))
- SFN (stratifin)
- UGCG (UDP-glucose ceramide glucosyltransferase)
- FHL2 (four and a half LIM domains 2)
- CARS1 (cysteinyl-tRNA synthetase 1)
- G6PD (glucose-6-phosphate dehydrogenase)
- S100P (S100 calcium binding protein P)
- CXCL8 (C-X-C motif chemokine ligand 8)
- VEGFA (vascular endothelial growth factor A)
- TKT (transketolase)
- ASNS (asparagine synthetase (glutamine-hydrolyzing))
- YARS1 (tyrosyl-tRNA synthetase 1)
- PLIN2 (perilipin 2)
- ISG20 (interferon stimulated exonuclease gene 20)
- SEL1L3 (SEL1L family member 3)
- TRIB3 (tribbles pseudokinase 3)
- AKR1C1 (aldo-keto reductase family 1 member C1)
- ATF4 (activating transcription factor 4)
- XBP1 (X-box binding protein 1)
- DDIT4 (DNA damage inducible transcript 4)
- AARS1 (alanyl-tRNA synthetase 1)
- VCAM1 (vascular cell adhesion molecule 1)
- CDKN1A (cyclin dependent kinase inhibitor 1A)
- TXNRD1 (thioredoxin reductase 1)
- NQO1 (NAD(P)H quinone dehydrogenase 1)
- PGD (phosphogluconate dehydrogenase)
- HSPA6 (heat shock protein family A (Hsp70) member 6)
- GOT1 (glutamic-oxaloacetic transaminase 1)
- 1060P11.3
- IFRD1 (interferon related developmental regulator 1)
- TARS1 (threonyl-tRNA synthetase 1)
- GARS1 (glycyl-tRNA synthetase 1)
- IFI30 (IFI30 lysosomal thiol reductase)
- UGDH (UDP-glucose 6-dehydrogenase)
- SLC3A2 (solute carrier family 3 member 2)
- INSIG1 (insulin induced gene 1)
- PCK2 (phosphoenolpyruvate carboxykinase 2, mitochondrial)
- PSAT1 (phosphoserine aminotransferase 1)
- AKR1C3 (aldo-keto reductase family 1 member C3)
- S100A9 (S100 calcium binding protein A9)
- TRIM16 (tripartite motif containing 16)
- SLC1A4 (solute carrier family 1 member 4)
- FOSL1 (FOS like 1, AP-1 transcription factor subunit)
- DNAJB9 (DnaJ heat shock protein family (Hsp40) member B9)
- CLIC4 (CLIC family member 4)
- CTH (cystathionine gamma-lyase)
- CYP1B1 (cytochrome P450 family 1 subfamily B member 1)
- ADM (adrenomedullin)
- SMAD3 (SMAD family member 3)
- HBB (hemoglobin subunit beta)
- FPGS (folylpolyglutamate synthase)
- SLC7A11 (solute carrier family 7 member 11)
- CXCL14 (C-X-C motif chemokine ligand 14)
- HMGCS1 (3-hydroxy-3-methylglutaryl-CoA synthase 1)
- FTH1 (ferritin heavy chain 1)
- BAG3 (BAG cochaperone 3)
- NAMPT (nicotinamide phosphoribosyltransferase)
- PPP1R15A (protein phosphatase 1 regulatory subunit 15A)
- GCLM (glutamate-cysteine ligase modifier subunit)

Decreased expression (18):
- HOXA5 (homeobox A5)
- GATA2 (GATA binding protein 2)
- TFF1 (trefoil factor 1)
- HOXA10 (homeobox A10)
- RNF144A (ring finger protein 144A)
- PBX3 (PBX homeobox 3)
- RGS1 (regulator of G protein signaling 1)
- LPXN (leupaxin)
- ENPP2 (ectonucleotide pyrophosphatase/phosphodiesterase 2)
- RARRES2 (retinoic acid receptor responder 2)
- SOX4 (SRY-box transcription factor 4)
- TYRP1 (tyrosinase related protein 1)
- KCTD12 (potassium channel tetramerization domain containing 12)
- HPGD (15-hydroxyprostaglandin dehydrogenase)
- A2M (alpha-2-macroglobulin)
- ITGA4 (integrin subunit alpha 4)
- TGM2 (transglutaminase 2)
- RGS2 (regulator of G protein signaling 2)

Gene set: BRD-K18163752_-666_HT29_6.0_h_10.0_um
